Organism: Homo sapiens
Source: Harmonizome dataset NIBR DRUG-seq U2OS MoA Box Gene Expression Profiles
Set type: drug perturbation
Association: gene-drug perturbation associations by differential expression of gene following drug perturbation
Measurement: gene expression by RNA-seq

Increased expression (5):
- COX6A1 (cytochrome c oxidase subunit 6A1)
- RPL41 (ribosomal protein L41)
- RPS18 (ribosomal protein S18)
- CSF3 (colony stimulating factor 3)
- FAU (FAU ubiquitin like and ribosomal protein S30 fusion)

Decreased expression (4):
- PPM1G (protein phosphatase, Mg2+/Mn2+ dependent 1G)
- PKM (pyruvate kinase M1/2)
- ENO1 (enolase 1)
- STIP1 (stress induced phosphoprotein 1)

Set: BC-01-JL64_0.1uM
Dose=0.1uM, Calcimycin (Novartis, 11957499)
Link: https://pubchem.ncbi.nlm.nih.gov/compound/11957499
